Organism: Homo sapiens
Source: Enrichr library LINCS L1000 Chem Pert
Set type: genes differentially expressed after treatment with a drug or compound
Resource: https://clue.io/

Up-regulated or higher (102):
AAK1, ADA, ADGRE5, AK2, AKR1C2, ALMS1, ATN1, ATP2B1, ATP6V1C1, BAG4, CA12, CAPN10, CASP6, CCDC144A, CCHCR1, CCND2, CDKN2D, CEP68, CEP72, CHD5, CHRD, CHRDL1, CLASP2, CLCN7, CLEC4A,
CLEC7A, CLU, CNOT6, CRIPT, CRISP1, CRLF1, CRYGA, CRYGB, CRYGC, CRYZ, DCAF11, DIMT1, DKFZP434A062, DNTTIP2, DSG2, EAF2, EDA, EDEM2, EI24, EIF4B, ELP4, ENSA, ERBB3, ESM1, ETV2,
FEZ2, FN1, FRS2, GHR, GOLGA2, GYG2, HESX1, HIC2, HIGD2A, HNRNPA3, HUS1, IL22RA1, INE1, ITCH, ITGA8, ITIH4, KBTBD11, KHSRP, KRIT1, L1CAM, LDLRAP1, LMF2, LMO4, LOX, MIA2,
NCK1, NOTCH1, NUSAP1, PDE4DIP, PLPBP, PLS1, PNP, POU5F1P4, PPFIBP2, PPIA, PPP2R5D, PRG4, PRR14, PSMA7, PTGES, PXMP2, RAD50, SYNRG, TAF1A, ULK2, VWA7, ZNF783, ZNF787, ZNF79, ZNHIT2,
ZNHIT3, ZNHIT6

Down-regulated or lower (65):
- GNPDA1 (glucosamine-6-phosphate deaminase 1)
- PPP1R13B (protein phosphatase 1 regulatory subunit 13B)
- GFI1B (growth factor independent 1B transcriptional repressor)
- DNASE2 (deoxyribonuclease 2, lysosomal)
- GIP (gastric inhibitory polypeptide)
- ADCK2 (aarF domain containing kinase 2)
- SINHCAF (SIN3-HDAC complex associated factor)
- LAGE3 (L antigen family member 3)
- MROH9 (maestro heat like repeat family member 9)
- ACTR5 (actin related protein 5)
- CHAF1B (chromatin assembly factor 1 subunit B)
- ATP2A3 (ATPase sarcoplasmic/endoplasmic reticulum Ca2+ transporting 3)
- TENT5A (terminal nucleotidyltransferase 5A)
- CNGB3 (cyclic nucleotide gated channel subunit beta 3)
- DPY19L2P2 (DPY19L2 pseudogene 2)
- GMIP (GEM interacting protein)
- ELOVL1 (ELOVL fatty acid elongase 1)
- RTL10 (retrotransposon Gag like 10)
- FTCD (formimidoyltransferase cyclodeaminase)
- ALOX12 (arachidonate 12-lipoxygenase, 12S type)
- PTGDR2 (prostaglandin D2 receptor 2)
- CREBL2 (cAMP responsive element binding protein like 2)
- ATP2B4 (ATPase plasma membrane Ca2+ transporting 4)
- ADAM5 (ADAM metallopeptidase domain 5 (pseudogene))
- BCL6 (BCL6 transcription repressor)
- CXCL2 (C-X-C motif chemokine ligand 2)
- FKBP4 (FKBP prolyl isomerase 4)
- GUCY1A2 (guanylate cyclase 1 soluble subunit alpha 2)
- HLA-DRA (major histocompatibility complex, class II, DR alpha)
- TGFBR2 (transforming growth factor beta receptor 2)
- DNPH1 (2'-deoxynucleoside 5'-phosphate N-hydrolase 1)
- ABHD17A (abhydrolase domain containing 17A, depalmitoylase)
- FOLH1 (folate hydrolase 1)
- ADGRE3 (adhesion G protein-coupled receptor E3)
- ADCY1 (adenylate cyclase 1)
- AASDHPPT (aminoadipate-semialdehyde dehydrogenase-phosphopantetheinyl transferase)
- TFDP1 (transcription factor Dp-1)
- CD36 (CD36 molecule (CD36 blood group))
- TIMM17B (translocase of inner mitochondrial membrane 17B)
- RRN3 (RNA polymerase I transcription factor RRN3)
- EIF4EBP1 (eukaryotic translation initiation factor 4E binding protein 1)
- DAXX (death domain associated protein)
- HOXA10 (homeobox A10)
- FBXW7 (F-box and WD repeat domain containing 7)
- DEGS1 (delta 4-desaturase, sphingolipid 1)
- ASTN1 (astrotactin 1)
- APC2 (APC regulator of Wnt signaling pathway 2)
- RPS6 (ribosomal protein S6)
- MACF1 (microtubule actin crosslinking factor 1)
- CACNA1I (calcium voltage-gated channel subunit alpha1 I)
- ATP6V1D (ATPase H+ transporting V1 subunit D)
- MYL9 (myosin light chain 9)
- GFER (growth factor, augmenter of liver regeneration)
- CRYBB1 (crystallin beta B1)
- ELF5 (E74 like ETS transcription factor 5)
- ANXA5 (annexin A5)
- C2 (complement C2)
- CHMP6 (charged multivesicular body protein 6)
- JMJD6 (jumonji domain containing 6, arginine demethylase and lysine hydroxylase)
- ARL1 (ARF like GTPase 1)
- AMD1 (adenosylmethionine decarboxylase 1)
- AMH (anti-Mullerian hormone)
- ARIH2 (ariadne RBR E3 ubiquitin protein ligase 2)
- STAT5B (signal transducer and activator of transcription 5B)
- DUSP3 (dual specificity phosphatase 3)

Set: CPC014 MCF7 24H-hy-70044-10.0
